# LJP005 SKBR3 3H-LDN-193189-3.33

Organism: Homo sapiens
Source: Enrichr library LINCS L1000 Chem Pert
Set type: genes differentially expressed after treatment with a drug or compound
Resource: https://clue.io/

Up-regulated or higher (105):
PER2, MIR22HG, SFTPA2, H2BC12, AREG, CCL20, DUSP5, IER2, SCGB2A1, DACH1, BHLHE40, JUND, CXCL3, EGR1, CXCL14, LMO3, PEG3, ZFP36, CEACAM6, MAFF, LDLR, BTG2, PHLDA2, DUSP1, DST,
KLF4, TSC22D3, JUN, TICAM1, CXCL2, NR4A1, EGR3, ZFP36L2, LIF, TOB1, TNFAIP3, CCNL1, MCL1, MLPH, FOSB, MAGEA6, NFKBIA, BMP2, APOLD1, FOS, SIK1, RGCC, JMJD6, WIF1, PPP1R15A,
PHLDA1, MAP3K8, DUSP2, RPL37A, KLF10, TSC22D2, YRDC, SFTPB, ATF3, SFTPC, GADD45B, RAB11FIP1, GEM, IER3, SCGB2A2, TIPARP, PER1, TFF1, RND3, EGR2, TNF, HSPB8, HMGCS1, SOX9, GDF15,
CX3CL1, CCL2, RRP12, GADD45A, ZC3H12A, NR4A3, JUNB, AKAP8L, HOPX, SCGB1D2, CDKN1A, TFF3, TPD52, IER5, CXCL8, MYC, HBEGF, CCNG2, CCN1, SAT1, TCIM, IL6, KLF6, NR4A2, INSIG1,
XIST, PRAME, KLF2, DUSP4, AGR2

Down-regulated or lower (30):
SPTBN1 ATP5F1C POLE2 COL3A1 KRT13 SDC2 LTBP1 IGLJ3 ADD3 S100A7 TOP2A IGKV4-1 PXDN TARP IGKV1-5 ALOX5 MET ACTR2 VCAN LAMP1 FZD7 LAPTM5 LAPTM4B HSPA8 EFEMP1
S100A9 DDX17 TPR HMGB1 ALDH1A3
